Nascent Nmyc Sh-Ep Mycner GSE113861 1
Homo sapiens, Enrichr library RNAseq Automatic GEO Signatures Human

Study: GSE113861
Set type: genes differentially expressed between conditions of a GEO RNA-seq study

Up-regulated or higher (250):
ABHD14A-ACY1, AC009238.8, AC136616.1, AK8, ALPK1, AMIGO2, ANKRD1, ANTXR2, APH1B, ARHGAP31, ARL4C, ARL6IP6, ARMCX2, ARPC5, ARRDC3, ATOSB, ATP1B1, AZIN2, BCL10, BCL6, BMAL1, BMP4, BSDC1, BTF3L4, BTG1,
BTN2A1, BTN2A2, C10orf55, C4orf33, C6orf62, CALHM5, CASP3, CBX4, CCDC71L, CCDC89, CCNG2, CD274, CDC25C, CDK2, CDK2AP2, CDKN1B, CEND1, CENPI, CFAP20DC, CKS1BP3, CLDND1, CMTM3, CREM, CSKMT, CSRNP1,
CXCL1, CXCL2, CXCL8, CYTH1, CYTH2, DBNDD2, DGKA, DHRS7C, DKK1, DNAJB1, DNAJB4, DNAJB5, DOK1, DSN1, DTL, DUSP6, DYRK1B, E2F8, EEF1A1P11, EIF1B, EMP1, ENC1, ERRFI1, ETV1, ETV5,
F2RL1, FAF2, FAM110A, FAM43A, FOXD1, FOXL1, FPGT, FZD1, GABARAPL1, GEM, GFPT2, GOLGA2, GOLPH3L, GP1BB, GPR3, GPRASP2, GPRC5A, GPX8, GRAMD2B, GSKIP, GTSE1, HAS2, HASPIN, HBEGF, HBG2,
HCG27, HERPUD1, HJURP, HOXB2, HOXC6, HSD17B11, HSPA1A, HSPB6, HTATSF1P2, ID4, IFIT1, IL11, INSYN2B, IP6K2, IQGAP3, IRF9, ISLR, ITPKA, ITPRIP, JHY, JPH2, JUN, KCNJ12, KCTD10, KIAA1755,
KLF6, KRABD2, LIN52, LMBRD1, LYSMD4, MAPK7, MASTL, MB21D2, MCL1, MFAP4, MIEF2, MPPE1, MTMR11, MUM1, MYC, MYEOV, NAGS, NDST2, NECAP1, NFKBIZ, NKX3-2, NTM, OR51B3P, ORC1, PDCL,
PDP1, PHF1, PHLDA1, PLAU, PLEKHF2, PLEKHO2, PLPP6, PMAIP1, PNPLA8, PNRC1, POLD3, PPP1R15A, PPP1R18, PRDM1, PRDM8, PRIMPOL, PRSS12, PSORS1C1, PTCHD4, PTGER1, RAB43, RABGGTB, RAD51AP1, RALB, RGS4,
RIPK4, RIT1, RNASEL, RNF43, RP11-111F5.5, RP11-474G23.1, RP11-50D9.1, RP11-566K11.2, RP11-574E24.3, RP11-697E2.6, RPL17-C18orf32, RPSAP52, RTN2, S1PR1, SAPCD1, SAT1, SCG2, SDC4, SERPINB8, SERTAD3, SESN2, SEZ6, SFR1, SGK1, SH3BP5L,
SHOX2, SLC16A13, SLC2A3, SLITRK6, SMTN, SOCS1, SOX9, SPOCD1, SPRED3, SPRY4, STC1, STX12, STYK1, TBC1D10A, TBX3, TCEAL8, TCF19, TENT5B, TGFB1I1, TICAM2, TLR6, TMC4, TMEM200B, TMEM92, TNFAIP8,
TP53TG3C, TPBG, TRIM38, TRIM68, TRIML2, TRNAU1AP, TRPM8, TTK, UBR7, VAMP2, VMP1, VPS37D, VXN, WBP1L, WDR76, WNT5A, XRCC4, YIPF5, YPEL5, ZDHHC13, ZNF641, ZNF703, ZNF821, ZSWIM3, ZSWIM4

Down-regulated or lower (250):
ABCC1 ABCC5 AC005042.2 AC007040.11 ACP5 ADARB1 ADGRA3 AK4 AKAP1 AL589743.1 AMER1 ANKRD16 ANKRD27 APLN ARHGAP22 ARRDC2 ASPNAT ATP1A3 B4GALNT4 BATF3 BCL11A BEND3 BHLHE41 BLK BLMH
BOC BZW2 C10orf95 C2CD2 CA12 CACNB3 CAMKK1 CARNS1 CCN3 CCNYL2 CH507-42P11.8 CHD7 CIPC CNNM3 COLGALT2 CPSF1P1 CTC-479C5.12 CTRL DCAF4 DDI2 DDX10 DDX11L1 DDX51 DLX1 DNAAF2
DUSP7 EEF2K EFNA3 ELOA3BP EPOP ERICH1 FABP5 FAM117B FAM27E3 FAM53B FAM86B1 FAXDC2 FBXO31 FERMT1 FLRT1 FOXC1 FOXC2 FRAT2 FZD4 FZD5 GFOD1 GNPDA1 GPD1L GPR135 GPR157
GTF3C4 GUCY1A1 HAGHL HHEX HK2 HRK HS3ST3B1 HSBP1L1 HSPBAP1 IGSF9 IL17D IMPDH1 IQSEC1 JADE2 JAK3 JMY KANK1 KAZN KCNC4 KCTD12 KDM2B KDM6B KIF26B KIF9 KLHL18
KLHL21 L3MBTL3 LINC02693 LONRF2 LPIN2 LRFN1 LRP8 MAML3 MAP3K5 MBLAC2 MCIDAS MDN1 MFSD2A MID1IP1 MIDEAS MLXIP MMP17 MNT MOB3C MRPS25 MSTO1 MSTO2P MTURN MXI1 NANOS1
NBEAL2 NBPF26 NLRC5 NOLC1 NOTCH1 NPDC1 NPIPB3 NPIPB4 NPR3 NR1D1 NRARP NRXN2 NSUN5P2 NTN3 NUMBL OSGIN1 P2RX7 PALS2 PAQR9 PDE4A PDP2 PDPK2P PER2 PEX5 PIK3IP1
PLD6 POLG2 POU3F2 PPARGC1B PPM1J PPT2-EGFL8 PRDM12 PRH1-PRR4 PSD4 PSMG4 PTCH1 PTPN13 PXK RAB3IL1 RALGDS RGS16 RGS9BP RIC3 RIOX2 RNF149 RNF207 RP1-37M3.8 RP11-12A20.6 RP11-24B13.2 RP11-308D16.2
RP11-315D16.2 RP11-63K6.1 RP11-815J4.6 RPS6P25 RPSAP13 RRP1B SALL4 SH2B2 SHC3 SHROOM1 SIX3 SLC19A2 SLC22A23 SLC25A33 SLC27A5 SLC29A1 SLC29A2 SLC29A3 SLC39A4 SLC43A2 SLC6A15 SLC6A8 SLC7A2 SLC7A5 SLC7A5P1
SLC7A5P2 SLC9B2 SLCO4A1 SLFNL1 SLITRK5 SMG1P1 SORD SORD2P SPATA13 SPIN2B SPNS2 SPOCK2 SS18L1 ST3GAL1 ST6GAL1 STARD9 SYT17 TAF4B TBC1D10C TBC1D14 TBC1D4 TERT TFAP4 TFR2 TLCD3A
TMEM131L TRIB1 TSC22D3 TSKU TSSK5P TTYH2 TUB TULP1 TWIST2 TYW1B UBALD1 USP36 VEGFA WNT10B WWC1 ZCCHC18 ZDHHC9 ZMYND19 ZNF469 ZNF584 ZNF704 ZNF74 ZNF804A ZNG1C ZRSR2P1
